# 28d AJM

Organism: Rattus norvegicus
Source: Enrichr library TG GATES 2020
Set type: genes differentially expressed in rat or human cells and tissues after a compound
Resource: https://toxico.nibiohn.go.jp/english/

Genes (243):
RT1-CE5, Stbd1, Slc22a8, Ptprs, Cdkn1c, Cd46, Anxa7, Macrod1, Lgals3bp, Tmem86a, Asns, Ccng1, LOC102555400, Slc1a2, Slc25a21, Msra, Pdk1, Lmf1, Epcam, Prodh2, Ppp1r3b, Ddhd1, B4galt5, Crot, Ptgis,
Awat1, Slc16a10, Trim47, Thrsp, Cyp2j10, Zdhhc2, Igfbp2, Plpp2, Smoc1, Wdpcp, Tmem150c, Ddx42, Itpr1, Foxo3, Fam111a, Fhit, Dennd2d, Noct, Aspg, Gfra1, Immp2l, Ephb6, Avpr1a, Mybl1, Tmem41a,
Commd1, Nhej1, Smpdl3a, Sugct, Bcas3, Siral2, Comp, Thyn1, Cpq, Cemip, Large1, Crat, Vnn1, Kcne4, Mocos, Sri, Plcb1, Plin3, Inpp1, Npdc1, Agpat3, Gsta3, Spa17, Aig1, Parva,
Adamts1, Psma7, Vps13b, Tjp2, Adgrv1, Atp6v1d, Tyms, Ptprd, Reep6, Clybl, Adam8, Nrg1, Ephx1, Cds1, Rbp7, Xk, Mgst2, Hspb1, Inmt, Dpyd, Cyp4v3, Wfdc3, Nox4, Trhde, Cimap1b,
Prodh1, Prmt2, Adgrg2, Gramd4, Me3, Cryl1, Cxcl12, Cyp17a1, Ptprn, Tmem184c, Dis3l2, Pdlim2, GM44505, Mtmr7, Wwox, Comtd1, Fgf21, Cry1, Pcca, Ildr2, Fam13c, Trappc9, Anxa2, Zfp68, Ube2e1,
Styxl1, Fabp2, Msh3, Cdc50b, Ppm1l, Rtn4ip1, Myh10, Chchd6, Tnfrsf9, Nipal2, Zfp608, Fars2, Cmss1, Cadps2, LOC102554403, Btg3, Cyria, Nadsyn1, Apoa4, Slc39a11, Btg2, Smim24, Smyd3, Abtb3, Ift25,
Aqp7, Mtap, Slc1a3, Cgref1, Pde4b, Sgcb, Mgmt, Lrba, Zfp846, Isyna1, Ilf3, Foxh1, Pik3c2g, Pkib, Clca2, Tox3, Cyfip2, Rhof, Ccnd1, Slc25a48, Spink1, Slc44a4, Sall1, Aldh1a1, Nqo1,
Atg7, Fggy, Dennd1a, Ednra, Lamc2, Nrcam, LOC100911506, Lancl1, Ccdc167, Dab1, Prps2, Mmd2, Slc4a4, Sbspon, Stac3, Serpina7, Cd276, Cadm1, Bbs9, Pdss2, Vxn, Ugt2b34l1, Gria3, Lama5, Obp3,
Arrdc3, KIS2, Slc46a3, Lox, Aoc1, Dao, Akr7a3, Bhlha15, Xcl1, Ppl, Cyp4a1, Shc1, Frmd4b, Ca1, Ubl4a, Gstm3, Spin2b, Nupr1, Acot9, Cyp4a8, Tfdp2, Yipf2, Clec2d2l2, Hnrnpa1, Cela1, Tmem164,
Tmbim7, Tmem106b, Scfd2, Tat, Ctps1, Zfp189, Jam3, Glyctk, Rb1, Rsrc1, Eppk1, Abcc8, Slc16a6, Vegfb, Arb2a, Aldh1a7, Prlr
